Set: CB-69-KJ83_1uM
Species: Homo sapiens
Database: Harmonizome dataset NIBR DRUG-seq U2OS MoA Box Gene Expression Profiles
Description: Dose=1uM (Novartis)
Set type: drug perturbation
Association: gene-drug perturbation associations by differential expression of gene following drug perturbation
Measurement: gene expression by RNA-seq

Increased expression (5):
RPS29 PGP NT5DC2 UBD RPS17
